Organism: Homo sapiens
Source: Enrichr library LINCS L1000 Chem Pert
Set type: genes differentially expressed after treatment with a drug or compound
Resource: https://clue.io/

Up-regulated or higher (71):
CD164, MTMR7, SLC26A1, ZKSCAN4, PNP, MAP2K2, ATOSB, BCKDHB, CCND2, POLR2I, MICOS10P1, HMGA2, HACL2, NEU2, DICER1, ITGA2B, SEC63, LAMB4, PRPF18, TAF5, MEIS3P1, PTMA, BCL6, CALCRL, IGFALS,
OPRM1, IDUA, GGCX, ZNF493, L1CAM, ALG12, PHC1, CRTAP, DNMT1, PRUNE1, PSG3, APAF1, IFI44L, MAP3K7, HINT1, PATJ, NASP, ZNF362, PRPSAP2, KIF22, NOS2, INTS9, ZNF10, MARS1, DECR2,
TMT1A, PLPBP, ARG1, NBR1, AHCYL2, BRD3OS, MT1G, GNAO1, PLCE1, LOX, NIPSNAP1, NCR3, TBXA2R, BEX4, ZNRF4, CLCNKB, PPAN, ITPR1, RETSAT, WSB1, APOA1

Down-regulated or lower (125):
ABCF1, ABCG4, ABLIM1, ACAP1, ACAT1, ACOX3, ACSBG1, ACYP2, ADAMTS2, ADCY2, ADH5, AGK, AICDA, AKR1C1, ALX3, AMACR, ANGPTL2, ANKRD55, AP3S2, APRT, ARHGAP25, ARRB2, ASAP3, ASB1, ATP2C1,
ATP5MJ, ATXN7L1, AUP1, AURKA, BHLHE40, BHLHE41, BICD2, BNC1, BTG3, C3, CA4, CACYBP, CAD, CARMIL1, CASP3, CASP6, CBFB, CCHCR1, CD6, CDC25B, CEP83, CLPTM1, COL5A1, COL8A1, COMT,
COQ8A, CPOX, CPS1, CREBBP, CSGALNACT2, CSNK1A1, CTR9, CYLD, DAXX, DEPDC5, DHRS2, DNAH17, DNAJC4, DPYD, DSCR4, DTX3, EED, EXOC3, FAM13A, FAM149B1, FKBP4, FOXA2, FPR3, GAPDH, GCAT,
GFER, GHITM, GJC2, GNA12, GOSR1, GTSE1, GYPA, GZMB, HCN2, HDAC6, HEG1, HROB, HSPH1, IGSF9B, IKBKB, IKBKE, INPP1, IQGAP1, JMJD6, KAT6A, KLHL21, KXD1, LRRC15, MAMLD1, MELK,
NUSAP1, P4HTM, POP4, PPAT, PRB1, PSMC6, PTGER4, PVRIG, RAB21, RAB3GAP1, RFC2, RFX5, RITA1, SATB1, SH3BP5, STAMBP, STAT5B, SYNGR3, TBP, TFDP1, TMCO1, TNFRSF4, TRAPPC3, TRMT5, WASHC5

Set: CPC019 A375 6H-BRD-K17953061-10.0
